LSM14B
Homo sapiens, Harmonizome dataset CM4AI KOLF21J CRISPRi Gene Perturbation Atlas

LSM14B, SCD6 homolog B (S. cerevisiae).  (NCBI Entrez Gene Database, 149986)

Set type: gene perturbation
Association: gene-gene perturbation associations by differential expression of gene A following perturbation of gene B
Measurement: gene expression by RNA-seq

Increased expression (232):
HRH1, ACVR1B, RIMBP2, AZGP1, ADTRP, ARHGAP36, SLC16A8, FAM90A1, TAL1, MYOM3, SP7, SOX12, CRB1, LY86, SELPLG, LRRD1, FGD2, USP26, IGFL3, OR52A5, NANOS2, CX3CL1, ADRB2, TRIM74, SNPH,
NCCRP1, ATOH8, TAS2R13, LGALS4, MRC1, ETV7, C2orf78, RNF39, OIT3, NWD2, BRICD5, GMNC, PCDH8, TDRD6, TMEM217, CRH, TTLL9, CRIP2, OCSTAMP, TMPRSS5, CX3CR1, SMS, LEP, ACKR5, GNGT2,
ALDOB, MT3, MCHR1, CLDN14, ADGRG7, RD3, DNAAF1, FRG2C, KRT86, EIF2S3B, H3-5, LOC114841035, ERLN, STRIT1, LRRC8C-DT, H3-7, IQCN, DNAAF6, ODAPH, ALKAL1, CLXN, FOXN4, FOXC1, GLIPR1L2, S100P,
C1QL3, SLC22A25, IRF8, LIPF, OR2A1, LOC390937, UCP2, MS4A6E, GTSF1, PLD4, WNT16, SPATA22, VSIG2, OR7D2, HNF1B, ACE2, PLEK2, PABPC1L2A, TIMD4, STARD6, TPBGL, ERAP2, ADCY4, ZNF703, LCE6A,
CYP2D6, KCNA6, DQX1, RGS8, CD27, TIGD3, IGFBP7, PDCL2, LRRC25, IL12B, SULT2B1, TBPL2, MRPL43, TIGIT, CLRN2, APOH, NXF2B, GSTA2, MKRN3, MS4A7, ISL2, SIAH3, ZEB1, RPA4, ZFP92,
KLK2, DMRTA2, BCO1, CCL19, PCDHGA2, GOLGA6C, F2RL2, CD53, DDI2, MAB21L3, IRGM, TTC9B, C2CD4B, SLCO2B1, CFB, SERPINC1, PADI1, TGM2, ADRA1B, KCNH3, CYP3A43, TMPRSS15, CCDC178, ZNF648, ASCL5,
PROM2, CFP, GPR78, ZC2HC1B, NFE2, PITX2, OR6B3, GRXCR2, MYADML2, ITPKA, NPAS4, ADAM12, SYT5, DCAF8L2, PLGLB1, PLGLB2, CELA2B, TBC1D28, GOLGA8T, PTPMT1, ARHGEF25, UBE2QL1, FBP1, RGPD6, TMC3,
ADPRS, CENPW, PDGFRA, NPIPB6, IFI27L2, DAGLB, RWDD3, INHBA, TTC39B, ARL6IP5, GALNT3, LOX, FPGT, KCNIP3, ATXN7L3, DHFR2, EGFLAM, SH3YL1, HLA-A, CIITA, RCOR2, UVSSA, CYB5R3, YWHAQ, ZNF275,
HS1BP3, DNAJC10, ZNF664, MARK3, JAKMIP1, CYFIP2, NPHP4, GATAD2B, SHISA2, H2AC6, LUC7L3, ZNF227, UQCRB, AP2S1, MRPL45, ERV3-1, IDH3B, ZBTB2, RGL2, LTN1, RBFOX2, FBXW11, FOXK1, ANKRD16, GPD2,
PLCL1, FAM161B, OR10A2, PCDHA11, UBA52, CHPF2, MTHFR

Decreased expression (142):
TOMM6 TRAPPC2B CCDC159 TAB2 ZCWPW1 ICAM3 ZNF25 MUC16 GSTM3 C10orf143 CD2AP NGFR DNAI3 OR1F1 SSUH2 XRCC2 LRRC38 EFHB OR2H2 MFAP4 SLC9C2 ZNF534 ELAVL3 ARL11 ADAM21
SFTPD GUCY2D NLRP10 BMP8A LGR5 GYS2 GAD1 APLN STAP1 PDZD9 NRSN1 IFI27 SOX10 LANCL3 AP5S1 CA9 SEMA4F TRPA1 REP15 GC TMOD4 PROX1 PSPN KLHDC8A ISL1
DNAAF8 LRRN4 PDE1C GP1BA TLR5 APOB BRDT TMEM255A CTTNBP2 LSM14B PEX14 DIABLO MKRN2OS WDR24 SNX5 FGFR3 NRIP3 ITGB1BP2 YIPF6 PTGR3 PP2D1 BYSL TBC1D32 FAAH2 ATXN7L1
MDH1B CLN3 CEP89 CREBBP COL10A1 PHC1 LECT2 AGA ZC3H4 MAGI2 SNX19 ZNF7 UBXN8 DICER1 KIF24 SPIN2A POLR2E NAV1 DYNLT2 CSRP2 SLC4A10 TRRAP PIK3R2 BHMT CBR3
SYPL2 LRRC37A MAGI1 IFI27L1 GPN2 RNF128 SLC47A2 VWA1 STIM2 TIMM44 TRIB1 ERLIN2 HIVEP2 ERBB4 CASC3 RILPL1 PRKCD EXOSC8 STXBP3 LHFPL1 PTRH1 RHBDL1 ZNF34 S100A6 TENT4B
USP42 UBE2G2 ATAD5 EFNA3 NAT1 CYP4X1 TMEM150C ARAP1 GNB4 LOXL3 THEM4 EPC2 ARPC5L BLOC1S6 PCYOX1L DMRTA1 COX19
